Gene set: Sulindac-132 mg/kg in Corn Oil-Rat-Liver-3d
Species: Rattus norvegicus
Database: Enrichr library DrugMatrix
Set type: genes differentially expressed in rat or human cells and tissues after a compound
Resource: https://ntp.niehs.nih.gov/drugmatrix/

Up-regulated or higher (274):
A2m, Abhd2, Acta2, Adam10, Agt, Akap4, Akr1a1, Alb, Amigo3, Ap2m1, Apoa1, Arf4, Arhgap8, Arl1, Asic3, Asic4, Tat, Bsg, Btg2, C18h18orf32, C1qb, C1qc, C1s, C3, C4bpa,
C4bpb, C9, Canx, Ccdc86, Ccng1, Ccr5, Cd14, Cd302, Cd63, Cdc45, Cdv3l1, Cebpd, Cfi, Cfl1, Chac1, Clic2, Clu, Col18a1, Col4a1, Copa, Copb2, Cops9, Copz1, Cp, Cpb2,
Cpn1, Cpne8, Creld2, Ctsl, Ctss, Cxcl1, Cxcl9, Cyp17a1, Cyp1a1, Cyp1a2, Cyp3a23-3a1, Ddx1, Desi2, Dnajc3, Dph3, Dynll1, Eef1b2, Lbp, Eif2s1, Eif2s2, Eif4a1, Enc1, Etf1, Ets2, F10,
F5, Fbp1, Fcgr3a, Fetub, Fgb, Fkbp11, Fmo5, Fndc3b, Fst, G3bp2, Gabarap, Gar1, Gars1, Gc, Gda, Gdi2, Ghdc, Gmppa, Gne, Gnpnat1, Gsap, Guk1, Havcr1, Hck, Herpud1,
Hmox1, Hnrnpf, Hpn, Hrg, Hspa13, Hspa5, Hspa8, Hspb8, Iars1, Ibsp, Icam1, Isyna1, Itih3, Itih4, Jagn1, Jak3, Jtb, Katnbl1, Kcna2, Kcnj8, Kdelr2, Kmt2b, Lamp2, Lars1, Lcat,
Lcn2, Ldhal1, Lgals3, Lrg1, Lrp1, Lsr, Lurap1l, Lyz2, Manf, Mat1a, Mbd3, Mfsd2a, Mobp, Mrps5, Myd88, Myh9, Ncln, Nedd4, Nek6, Net1, Nherf1, Ninj1, Nme2, Nomo1, Npc2,
Npm1, Nqo1, Nrbp2, Nudt4, Nupr1, Oas1k, Odc1, Olig1, Orm1, Ostf1, P4hb, Pabir1, Palm2akap2, Pck1, Pcolce, Pcsk6, Pde2a, Pdia4, Pdia5, Pgam1, Pgap6, Pigr, Pla1a, Plac8, Plau,
Plxna3, Prkar2a, Psma4, Psmb10, Psmb3, Psmb7, Psmc1, Psmd3, Psmd4, Rab17, Rab5if, Rack1, Rai14, Raly, Rbis, Rbm25l1, Rcl1, Retreg1, RGD1561181, RGD1563521, Rpl10a, Rpl18, Rpl23, Rpl29, Rps10,
Rps11, Rps17, Rps19, Rps20, Rps3a, Rpsa, Rrbp1, Rrp7a, S100a9, Sar1b, Sars1, Sdf2l1, Sds, Sec11c, Sec22b, Sec23b, Selenof, Sephs2, Serp1, Serpina10, Serpina11, Serpina3n, Serping1, Shfl, Slc22a18,
Slc27a2, Slc38a2, Slc38a3, Slc38a4, Slc3a2, Slpi, Smad5, Smim14, Smpd1, Sod2, Sorbs1, Spcs3, Spon2, Srm, Ssr2, Stap2, Stat3, Stx18, Tgm2, Timm13, Timm17a, Tm4sf4, Tm9sf2, Tmed10, Tmed2,
Tmed7, Tmed9, Tmem14c, Tmem176a, Tmem248, Tmem97, Tnfrsf12a, Tnfrsf9, Tprg1l, Tpt1, Txn1, Tyrobp, Ube2b, Ube2g2, Uso1, Usp18, Vmp1, Vps51, Vtn, Wdr12, Wdr83os, Yars1, Yrdc, Zeb1

Down-regulated or lower (326):
Cept1, Rpl12, SULT1C1, Arhgef19, Nrep, Mgat4b, Rnls, Igfbp3, Ephx1, Slc66a2, Spp2, Grhpr, Apoa2, Mrps35, Mtarc1, Tmbim6, Acsl4, Cmbl, Hmgcs1, Nfe2l2, Slc22a1, Fbxo9, Dhtkd1, Nipsnap3a, Nipsnap1,
Prdx4, Ldha, Decr1, Acat1, Gbe1, Adtrp, Psma2, Bkgd, Slc2a2, Baat, Ahcy, Selenbp1, Ndufv2, Rarres2, Atf3, Mrpl16, Fabp1, Tubb4b, Ppp1r3c, Wbp2, Pyroxd2, Mdh2, Tle5, Pmvk, Hacd2,
Cyp2c6, Retsat, Rnf19a, Cd1d1, Ptgr1, Ehhadh, Ndufb10, RGD1565889, Hoga1, Ces1e, Slc25a30, Cyp2f4, Mgst1, Suclg1, Naxd, Psmb4, Mtarc2, Ctsc, Haao, Apoe, Snrnp25, Dio1, Ces1c, Serpina3m, Hsd17b10,
Prodh1, Slco1a1, Cycs, Osgin1, Cdo1, Acy1, Dpyd, HSD3B, Cxcl12, Upb1, Macrod1, LOC120101643, Pecr, Cdc42, Gjb1, RGD1565157, Lactb2, Bckdhb, Zfand6, Slc19a2, Acadm, Fth1, Pcca, Echdc2, Lamtor2,
Ctsf, Mcee, Wfdc2, Pgrmc2, Ugt2b15, Cbr4, Nt5e, G6pc1, Fads1, Pmpca, St3gal6, Jun, Psma5, Cpq, Atp5po, Hsd3b7, Dnase1l3, Kank1, Selenop, Cdip1, Alad, Sc5d, Fmo1, Thnsl2, Rnase4,
Fasn, Cyp2c11, Tbce, Comt, Adh1c, Adi1, Slc10a1, Mvd, Gstm1, Gsta3, Rbp1, Rida, Acsl1, Ier2, Gchfr, Rnf128, Bag3, Ppa1, Cth, Abhd14b, Cela1, Enpep, Glod5, Srd5a1, Abcc2, Dhrs3,
Fah, Urod, Atp5mf, Sult2a1, Gsta2, Atp5f1a, Ang, Cyp2e1, Tars1, Prodh2, Lipc, Yipf1, Ephx2, Pdcd2, Cideb, Adh4, Cxxc5, Serpind1, Tbca, Isca2, Crot, Nsdhl, Osbpl9, Inhbe, Plg,
Slco2b1, Tent2, Sult1e1, Vkorc1, Zfyve21, Dgat2, Ftcd, Gclc, Ei24, Fabp7, Acss2, Trap1, Ankrd13c, Hao2, Calm2, Apoc1, Ddc, Ndufs7, Creg1, Akr1c14, Plaat3, Fcgrt, Nit2, Rpl35a, Acly,
Prkd3, RGD1564906, Sigmar1, Ndufb8, Eci3, Ivd, Gnmt, Perp, Lias, Mmp2, Kynu, Acaa2, Use1, Ethe1, Gamt, Pgk1, Cyp51, Avpr1a, Pon1, Tspan12, Etfb, Acsm2, Plk2, Pgrmc1, G0s2,
Cyp3a18, Lypla1, Capn15, Gck, Map2k5, Nr1h4, Stmp1, Echs1, Sod1, Atp5mc1, Abat, Uqcrh, Stac3, Dynlt3, Znrf1, Cyp2a2, Acox2, Dram2, Cavin3, Gstt3, Vegfa, Mpc1, Xylb, Fahd2a, Popdc2,
Mif, Pemt, Hspe1, Uqcrc2, Slc37a4, Tmem50a, Ca5a, Cdh1, Atosa, Ccl6, Aadac, Nptxr, Clpx, Prdx1, Rab29, Atp5pb, Nme3, Hsd17b2, Tst, Nlgn2, Ugp2, Gckr, Pts, Dmgdh, Carhsp1,
Azgp1, Rcbtb2, Psmg1, Dcxr, Akr7a3, Csad, Ndufa3, Hacl1, Msmo1, Tmem218, Aldh6a1, Pttg1ip, Me1, Sdhb, Mrpl15, Sparc, Fads2, Insig2, Hmga2, Pxmp2, Ca3, Lhpp, Sccpdh, Prpsap2, Glyatl2,
Tsku, Atp5f1c, Hadh, Aldh3a2, Rpl32, Glul, Dpys, Abcc6, Adora3, Acads, Serpina3c, Tacr1, Swi5, Apcs, Acadl, Otc, Dpp4, Ppdpf, Maob, Gclm, Selenow, Fcna, Cyp4f6, Prph, H1f0
